SA-1460008
Homo sapiens, Enrichr library LINCS L1000 Chem Pert Consensus Sigs

Set type: genes differentially expressed after treatment with a drug or compound
Resource: https://maayanlab.cloud/sigcom-lincs/#/Download

Up-regulated or higher (246):
JCHAIN, ABCC6, PRPF4, REG1A, TOPBP1, PNMA2, HACD1, SLC17A3, MAD2L1, CHMP4A, AKR1B10, PKM, EPHB2, LOX, SMURF2, SLC26A3, AK4, UBE2V2, NETO2, ORC4, CEACAM5, AKR1C1, CAP2, PTGER2, AIM2,
DHRS9, CDK4, CYBA, MT1E, GPX3, IFI16, TEX10, SV2C, SLC35E3, MMP12, CDH17, HIGD1A, FAM171A1, WFDC2, ZG16, TNFSF10, CAPZA2, RBM3, PDCD10, SLC2A5, CXCL10, MRPL17, CALML4, PDSS1, PLA2G2A,
TFPI, LGI1, GLIPR1, EIF5A, ADAMDEC1, RSL24D1, HSPA14, RETREG1, GPA33, QRSL1, NMB, IGF2BP3, SPINK2, AREG, CXCL9, MT1HL1, GALNT12, APOBEC3B, MUC2, PADI2, CKS2, FXYD1, MED6, CXCL13, CRYAB,
CCL20, ADM, ABCA1, SLN, PTN, PARM1, NSL1, MT1H, CLCA4, HHEX, TF, PGAM1, P2RX5, DEFA6, CHEK2, SLC25A24, DMAC2L, DRG1, ZNF91, CHI3L1, LYPLA1, GRB2, KCNJ16, GTPBP8, DPM1,
MT1F, ADH1C, KHDRBS3, GSTO1, PTRH2, NKX3-1, FHL1, CASP1, RAP2A, TMEM126B, FOLR1, GGTLC1, EXOSC2, RDH5, STAG3, SV2B, CP, WTAP, C5, PPP2R3C, ALDH1A1, CDHR1, PITX1, KMO, PDE9A,
RUBCNL, TMEM14B, ABCB1, A2M, DMBT1, TOR4A, LGALS3, DEFA5, ABCC4, ATF1, COMMD8, PDXK, FRZB, PIGR, HACD3, PCK1, CA2, TPM4, POLE3, SMAGP, ADORA2B, SNRPA1, TLK2, PLK1, LST1,
NAT2, FABP5, LEFTY1, PTPRO, MT1G, PLA2G15, SEC62, LYRM4, YME1L1, RYR1, GPRC5A, GGH, NOX1, CRABP1, GOLT1B, PCP4, GBP1, LSM5, TOX, FABP1, ARPP19, RIDA, LYL1, MMP9, SLC4A4,
CDH18, ATP5F1C, MICB, E2F2, RPS6KA3, APOBEC3G, TFPI2, LGMN, NRIP3, AKR1C2, B4GALT5, TNFAIP8, CLCA1, CRYZ, ARL6IP5, RELN, P4HA2, CDX1, MRPS18A, DHDDS, PTGDS, CDH6, AOC1, TES, SNRNP25,
NIP7, ICAM1, PSMC6, CTSS, DEF8, CORO2A, ICAM3, ETFA, ISG20, DNAJC15, SPINK4, TXNDC9, MYL6B, RHOBTB3, TMEM38B, CCNC, APOB, KRT20, VTCN1, VRK1, APOA2, CEACAM7, APOC2, CXCL11, TDRD7,
OLFM4, EBAG9, IFRD2, SELENOW, TNNC1, MT2A, LACTB2, SNUPN, GALNT6, UGT2A3, GNG10, LYZ, LYN, RPL26L1, RPP38, ITGAE, PPP1R1A, DPEP1, GGT1, RARRES1, CXCL8

Down-regulated or lower (242):
SRPX NPTX2 ATXN1 LAMP5 DPYSL3 SIK1 MAF MAGEA6 TBX3 TENT4A BTG1 PCGF2 AEBP1 UBR4 ATF4 PLXNB2 REC8 MAGI2 CPT1A SOX9 ADAMTS1 AMIGO2 SLC7A1 SRRM2 SLC47A1
SNX1 CXCL5 PDGFRA ZNF589 UBA1 ZNF83 TRIM28 HOXC6 COLEC12 NID1 PELI1 SCYL3 NCOA1 MPDZ ASPN SLPI IRAK1 OLFML2B OGT LAPTM4B KLK5 IL1R1 KIFAP3 DCLK1 TARBP1
MAP7 CDH11 DYNC1H1 MFAP3L AGTR1 APBB2 MTCL1 PDZD2 BGN MID1IP1 HECA LRRC15 ALDH3A2 ZFP36L2 ZNF532 RNF144A MYH10 HLA-DRB1 COMP FGFR3 PLAU WNT5A VAMP2 FST CD55
PBX3 SLC23A2 DCN QPCT HEY1 RHOB EPN2 PILRB SLC38A2 PTCH1 NCALD THY1 CD99 GATA3 DDAH1 FSTL1 HLA-DPA1 MYO1D TOM1L1 PLXNC1 MYRF ZDHHC11 GJA1 SFRP4 EEF2
SCGB2A1 SIDT2 TACSTD2 GPATCH8 SERPINA5 MARF1 CDC25B COL16A1 PWWP3A PNPLA6 MTUS1 DOCK1 GULP1 TACC2 DACT1 OBSL1 LMO4 LAMB2 ZNF266 COL10A1 AHNAK PCMTD2 EIF3B KRT7 PEG3
PBX1 STXBP2 NCOR2 TMEM204 SNAI2 PDGFC SLC38A10 FUS WWC3 DNAJC12 CDK5RAP3 SNX7 COL5A2 HDAC4 ROBO1 TPD52 SHROOM2 INHBA HYOU1 ABLIM1 RETREG3 NPIPA1 FBXL7 ZNF211 CST1
FADS2 DLX5 CPB1 LGR4 SORL1 PIP4K2B GPM6B CCDC92 RBP1 MAGEA3 ITSN2 MCOLN1 TSPAN6 TRIB2 NBPF10 VIM EIF2AK1 NID2 ZNF586 MAN2C1 MAN2B1 ACADVL PLCL1 NELL2 ISLR
PER1 ASNS TCF4 SGPL1 GAS1 DOCK9 SEMA3C FLRT3 STON1 SLC25A6 GATM SPRY4 HUWE1 NEK9 RPS6KA2 COL6A1 AUTS2 IRS2 BTG2 RMND5A TAPBP ULK1 SUSD6 HIP1R TRIB1
MYH9 FOXO1 COG2 EHD3 EIF4H FOXO3 EZH1 FAM111A MLPH FHOD3 ZNF217 CHGB PTGIS GNAI1 DUSP5 ZNF331 PSMD2 SERTAD2 MMP11 PNISR FBXO21 SULF1 HMBOX1 UNC13B ANOS1
PAPSS2 CRIP1 CLU SLAMF1 ACACA TFAP2C DLK1 SLC35E2B TUT4 NXN BTBD3 CCNL2 FBN1 HLA-DPB1 PLAT CLIP2 THBS2
